Organism: Homo sapiens
Source: Harmonizome dataset Tahoe Therapeutics Tahoe 100M Perturbation Atlas
Set type: drug perturbation
Association: gene-drug perturbation associations by differential expression of gene following drug perturbation
Measurement: gene expression by RNA-seq

Increased expression (100):
- RPS6 (ribosomal protein S6)
- HSP90AB1 (heat shock protein 90 alpha family class B member 1)
- HSP90AA1 (heat shock protein 90 alpha family class A member 1)
- RPS3 (ribosomal protein S3)
- PPP1R15A (protein phosphatase 1 regulatory subunit 15A)
- HSPA8 (heat shock protein family A (Hsp70) member 8)
- GOLGA4 (golgin A4)
- APLP2 (amyloid beta precursor like protein 2)
- GOLGB1 (golgin B1)
- HNRNPA2B1 (heterogeneous nuclear ribonucleoprotein A2/B1)
- NPM1 (nucleophosmin 1)
- ABTB2 (ankyrin repeat and BTB domain containing 2)
- RPS12 (ribosomal protein S12)
- HIVEP2 (HIVEP zinc finger 2)
- DCBLD2 (discoidin, CUB and LCCL domain containing 2)
- KTN1 (kinectin 1)
- DSCAM (DS cell adhesion molecule)
- AKAP9 (A-kinase anchoring protein 9)
- HNRNPH1 (heterogeneous nuclear ribonucleoprotein H1)
- HNRNPU (heterogeneous nuclear ribonucleoprotein U)
- EIF4G2 (eukaryotic translation initiation factor 4 gamma 2)
- EIF3A (eukaryotic translation initiation factor 3 subunit A)
- ZSWIM6 (zinc finger SWIM-type containing 6)
- BRD2 (bromodomain containing 2)
- TMF1 (TATA element modulatory factor 1)
- RPL32 (ribosomal protein L32)
- FAM107B (family with sequence similarity 107 member B)
- SET (SET nuclear proto-oncogene)
- RPL37A (ribosomal protein L37a)
- CEMIP (cell migration inducing hyaluronidase 1)
- PRRC2C (proline rich coiled-coil 2C)
- TIPARP (TCDD inducible poly(ADP-ribose) polymerase)
- RPS2 (ribosomal protein S2)
- NEBL (nebulette)
- SPTBN1 (spectrin beta, non-erythrocytic 1)
- SMAD3 (SMAD family member 3)
- CEMIP2 (cell migration inducing hyaluronidase 2)
- MYH9 (myosin heavy chain 9)
- CENPF (centromere protein F)
- MAN1A1 (mannosidase alpha class 1A member 1)
- TBC1D8 (TBC1 domain family member 8)
- EEF1G (eukaryotic translation elongation factor 1 gamma)
- RPL13A (ribosomal protein L13a)
- DNAJC5 (DnaJ heat shock protein family (Hsp40) member C5)
- NFAT5 (nuclear factor of activated T cells 5)
- LUC7L3 (LUC7 like 3 pre-mRNA splicing factor)
- SOX9 (SRY-box transcription factor 9)
- DOCK4 (dedicator of cytokinesis 4)
- DSPP (dentin sialophosphoprotein)
- EIF4A2 (eukaryotic translation initiation factor 4A2)
- EIF1 (eukaryotic translation initiation factor 1)
- SLC12A2 (solute carrier family 12 member 2)
- NCEH1 (neutral cholesterol ester hydrolase 1)
- SRRM2 (serine/arginine repetitive matrix 2)
- EPS8 (EGFR pathway substrate 8, signaling adaptor)
- RND3 (Rho family GTPase 3)
- ARHGAP26 (Rho GTPase activating protein 26)
- PNN (pinin, desmosome associated protein)
- RPL18 (ribosomal protein L18)
- GIGYF2 (GRB10 interacting GYF protein 2)
- MALT1 (MALT1 paracaspase)
- RPS19 (ribosomal protein S19)
- SAMD4A (sterile alpha motif domain containing 4A)
- NEDD4L (NEDD4 like E3 ubiquitin protein ligase)
- ARL6IP1 (ARL6 interacting reticulophagy regulator 1)
- INTS6 (integrator complex subunit 6)
- RPL14 (ribosomal protein L14)
- CTNNA1 (catenin alpha 1)
- EIF2AK1 (eukaryotic translation initiation factor 2 alpha kinase 1)
- DYNC1H1 (dynein cytoplasmic 1 heavy chain 1)
- TRIM2 (tripartite motif containing 2)
- SON (SON DNA and RNA binding protein)
- PCSK5 (proprotein convertase subtilisin/kexin type 5)
- ZFC3H1 (zinc finger C3H1-type containing)
- ZFAND5 (zinc finger AN1-type containing 5)
- CALM1 (calmodulin 1)
- RPS8 (ribosomal protein S8)
- DYRK1A (dual specificity tyrosine phosphorylation regulated kinase 1A)
- GLS2 (glutaminase 2)
- KHDRBS3 (KH RNA binding domain containing, signal transduction associated 3)
- EPB41L2 (erythrocyte membrane protein band 4.1 like 2)
- RBM39 (RNA binding motif protein 39)
- HUWE1 (HECT, UBA and WWE domain containing E3 ubiquitin protein ligase 1)
- WWC1 (WW and C2 domain containing 1)
- PTPN1 (protein tyrosine phosphatase non-receptor type 1)
- PMEPA1 (prostate transmembrane protein, androgen induced 1)
- CUL3 (cullin 3)
- TRIP12 (thyroid hormone receptor interactor 12)
- ANKRD12 (ankyrin repeat domain 12)
- MKI67 (marker of proliferation Ki-67)
- RPL5 (ribosomal protein L5)
- RPS17 (ribosomal protein S17)
- WASL (WASP like actin nucleation promoting factor)
- HNRNPA1 (heterogeneous nuclear ribonucleoprotein A1)
- KMT2C (lysine methyltransferase 2C)
- PAPOLA (poly(A) polymerase alpha)
- RPL19 (ribosomal protein L19)
- RSRC2 (arginine and serine rich coiled-coil 2)
- SMAD2 (SMAD family member 2)
- NIPBL (NIPBL cohesin loading factor)

Decreased expression (100):
FTL GAPDH FTH1 GPRC5A MAML2 KRT18 TPT1 YWHAZ BCL2L1 MACC1 ZMYND8 PERP KRT8 RPS24 TMSB10 RPLP1 S100A6 CTSD TMEM123 PABPC1 PPDPF PTMA RPS25 IER3 PLAUR
PTPN12 ERO1A ITGB1 NPEPPS NDRG1 PARP14 GSTP1 EGR1 HMGA1 AGAP1 RPL27A HLA-A SLC25A36 UBC STAU1 KPNB1 XPO1 DLG1 PGK1 RAD21 RPL36A CD2AP HNRNPD IFITM1 SPINT2
KDM3A ELF3 MX2 NUCKS1 TUBB CHCHD2 TAF1D EPCAM USP3 KHDRBS1 GARS1 ACTR2 SERPINB1 EDN1 ITGB4 FRMD5 HELZ2 ESYT2 CADPS ATP1A4 MYL12B S100A9 EZR FNBP4 CALU
UBE2V1 RBP1 RPS5 KLK10 IFIH1 PARD6B PIK3CB ITPKC NT5C2 COPB2 RPLP0 PAN3 DIAPH2 SPNS2 RTN4 CLDN4 RHEB CMSS1 ACTN4 RHPN2 MSI2 S100A10 KRT19 RNF149 CTNNA2

Gene set: AZD-7648_SW1417
AZD-7648 perturbation in SW1417 cell line (Tahoe Therapeutics)
